# CPC014 ASC 24H-vorinostat-10.0

Organism: Homo sapiens
Source: Enrichr library LINCS L1000 Chem Pert
Set type: genes differentially expressed after treatment with a drug or compound
Resource: https://clue.io/

Up-regulated or higher (113):
- NUP188 (nucleoporin 188)
- ENDOU (endonuclease, poly(U) specific)
- FSHB (follicle stimulating hormone subunit beta)
- IQGAP1 (IQ motif containing GTPase activating protein 1)
- APOE (apolipoprotein E)
- TPP1 (tripeptidyl peptidase 1)
- PPP1R3D (protein phosphatase 1 regulatory subunit 3D)
- HSPH1 (heat shock protein family H (Hsp110) member 1)
- COL1A1 (collagen type I alpha 1 chain)
- GP9 (glycoprotein IX platelet)
- DHRS12 (dehydrogenase/reductase 12)
- BRMS1 (BRMS1 transcriptional repressor and anoikis regulator)
- CEACAM5 (CEA cell adhesion molecule 5)
- ALMS1 (ALMS1 centrosome and basal body associated protein)
- APLNR (apelin receptor)
- KRIT1 (KRIT1 ankyrin repeat containing)
- ADCY9 (adenylate cyclase 9)
- FCN1 (ficolin 1)
- HAVCR1 (hepatitis A virus cellular receptor 1)
- BIN3-IT1 (BIN3 intronic transcript 1)
- COPS7B (COP9 signalosome subunit 7B)
- BEST2 (bestrophin 2)
- MINDY1 (MINDY lysine 48 deubiquitinase 1)
- ARHGAP6 (Rho GTPase activating protein 6)
- DAG1 (dystroglycan 1)
- FGF12 (fibroblast growth factor 12)
- EPS8L1 (EPS8 signaling adaptor L1)
- ITGA8 (integrin subunit alpha 8)
- CDC25A (cell division cycle 25A)
- GINS2 (GINS complex subunit 2)
- CAMK2B (calcium/calmodulin dependent protein kinase II beta)
- PGM1 (phosphoglucomutase 1)
- AGPAT1 (1-acylglycerol-3-phosphate O-acyltransferase 1)
- PPP6R1 (protein phosphatase 6 regulatory subunit 1)
- PSME3IP1 (proteasome activator subunit 3 interacting protein 1)
- CIB2 (calcium and integrin binding family member 2)
- ARRB2 (arrestin beta 2)
- CACNA1D (calcium voltage-gated channel subunit alpha1 D)
- BABAM2 (BRISC and BRCA1 A complex member 2)
- PROS1 (protein S)
- HADHA (hydroxyacyl-CoA dehydrogenase trifunctional multienzyme complex subunit alpha)
- EMC7 (ER membrane protein complex subunit 7)
- PTK2B (protein tyrosine kinase 2 beta)
- FMO2 (flavin containing dimethylaniline monoxygenase 2)
- FLT1 (fms related receptor tyrosine kinase 1)
- MIF (macrophage migration inhibitory factor)
- TNFRSF4 (TNF receptor superfamily member 4)
- EPOR (erythropoietin receptor)
- MELK (maternal embryonic leucine zipper kinase)
- CARMIL1 (capping protein regulator and myosin 1 linker 1)
- IGHM (immunoglobulin heavy constant mu)
- DUSP1 (dual specificity phosphatase 1)
- ACAT2 (acetyl-CoA acetyltransferase 2)
- ELK1 (ETS transcription factor ELK1)
- C6orf62 (chromosome 6 open reading frame 62)
- SLC35F6 (solute carrier family 35 member F6)
- DPT (dermatopontin)
- C1QB (complement C1q B chain)
- FAM50B (family with sequence similarity 50 member B)
- C6orf120 (chromosome 6 open reading frame 120)
- EPB41L1 (erythrocyte membrane protein band 4.1 like 1)
- ENPP1 (ectonucleotide pyrophosphatase/phosphodiesterase 1)
- GPAA1 (glycosylphosphatidylinositol anchor attachment 1)
- CEP164 (centrosomal protein 164)
- CDC14B (cell division cycle 14B)
- BPI (bactericidal permeability increasing protein)
- ALDH3A1 (aldehyde dehydrogenase 3 family member A1)
- GNG13 (G protein subunit gamma 13)
- GHR (growth hormone receptor)
- ALDH7A1 (aldehyde dehydrogenase 7 family member A1)
- CHCHD7 (coiled-coil-helix-coiled-coil-helix domain containing 7)
- DNPH1 (2'-deoxynucleoside 5'-phosphate N-hydrolase 1)
- ARID5B (AT-rich interaction domain 5B)
- CCR9 (C-C motif chemokine receptor 9)
- ERG (ETS transcription factor ERG)
- COPS8 (COP9 signalosome subunit 8)
- ANXA9 (annexin A9)
- MTERF3 (mitochondrial transcription termination factor 3)
- PHKB (phosphorylase kinase regulatory subunit beta)
- ACOX1 (acyl-CoA oxidase 1)
- DPY19L2P2 (DPY19L2 pseudogene 2)
- TRIM2 (tripartite motif containing 2)
- HLA-DRA (major histocompatibility complex, class II, DR alpha)
- IPO13 (importin 13)
- GNAS (GNAS complex locus)
- NUDCD3 (NudC domain containing 3)
- BHLHE40 (basic helix-loop-helix family member e40)
- C9ORF38
- DOCK2 (dedicator of cytokinesis 2)
- COPZ2 (coat protein complex I subunit zeta 2)
- KIR3DL1 (killer cell immunoglobulin like receptor, three Ig domains and long cytoplasmic tail 1)
- KLF3 (KLF transcription factor 3)
- FKBP3 (FKBP prolyl isomerase 3)
- ESR1 (estrogen receptor 1)
- AHNAK (AHNAK nucleoprotein)
- HMBS (hydroxymethylbilane synthase)
- APAF1 (apoptotic peptidase activating factor 1)
- FLAD1 (flavin adenine dinucleotide synthetase 1)
- CAMSAP1 (calmodulin regulated spectrin associated protein 1)
- GOLGA1 (golgin A1)
- ATXN1 (ataxin 1)
- DHX30 (DExH-box helicase 30)
- BAP1 (BRCA1 associated deubiquitinase 1)
- AQP1 (aquaporin 1 (Colton blood group))
- RETREG2 (reticulophagy regulator family member 2)
- ST6GALNAC2 (ST6 N-acetylgalactosaminide alpha-2,6-sialyltransferase 2)
- ATXN10 (ataxin 10)
- PPIG (peptidylprolyl isomerase G)
- ARL4C (ARF like GTPase 4C)
- CRISP1 (cysteine rich secretory protein 1)
- GGA2 (golgi associated, gamma adaptin ear containing, ARF binding protein 2)
- ATXN2L (ataxin 2 like)
- ARID1A (AT-rich interaction domain 1A)

Down-regulated or lower (178):
AASDHPPT, ACTR2, ADAMTS6, ADCY2, ADD3, ADGRE3, AGXT, ALG12, ALMS1, ALOX5AP, ALX3, AMD1, ANP32A, APC2, APEH, APOBEC3G, APOC4, APRT, ARHGAP25, ARHGAP33, ART3, ASAP2, ASGR1, ASGR2, ASPN,
ATF4, ATMIN, ATP5MJ, ATP6V1E1, ATXN3, AURKA, B9D2, BAD, BBS10, BCR, BHLHE40, BOP1, BRD3OS, BUB1, C2CD2, CAMK2G, CCDC81, CCDC91, CCZ1, CD24, CD247, CD7, CLINT1, CLTB, COA1,
COX7C, CPA2, CR2, CTSE, CUL9, CXXC1, CYTH1, DAXX, DICER1, DMAC2L, DTNB, DUSP4, DYNC2LI1, EED, EID1, EIF4G1, EIF5B, EPS15, EXT1, FAM53B, FASTKD1, FERMT2, FOXM1, FRMPD4, GABPA,
GATA1, GFAP, GLRX5, GNAT1, GPATCH3, GRM4, HAX1, HBB, HDAC6, HGF, HINT1, HLA-DMA, HOXA6, HPCAL4, HUWE1, ICAM3, IDUA, IFT81, IGF2R, IGFALS, IGFBP1, IGLV6-57, IL1A, IL22RA1, IL6,
INF2, ING1, ITGA5, ITGA6, JPT2, KAT7, KAZN, KHDRBS3, KLC2, LIMCH1, LINC01565, LOC100287387, LPCAT4, LYRM1, MEP1A, MFNG, MFSD1, MMP2, MNAT1, MVB12B, MYL9, NALF2, NAV2, NPEPL1, NPRL3,
NRG1, NRIP1, NRTN, NTRK2, NUP133, OGT, OR1A2, PAK4, PCM1, PDE4DIP, PDZK1, PHC1, PKLR, PPAN, PPP1R14B, PPP1R7, PREPL, PSMB1, PSTPIP1, PTBP2, RAD51B, RBM15B, REEP4, RFC2, RFX5,
RITA1, RNMT, RPA1, RREB1, SF1, SH3BP5, SLF2, SMARCD2, SNHG20, STAT5B, TBC1D1, TBC1D16, TBL1Y, TCF12, TGFB1, TIMM17B, TMEM132A, TOP2A, TOR1AIP1, TOX4, TUBB6, UQCRC2, USP14, ZC2HC1C, ZNF10,
ZSCAN18, ZSCAN2, ZWILCH
